Organism: Homo sapiens
Source: Enrichr library LINCS L1000 Chem Pert
Set type: genes differentially expressed after treatment with a drug or compound
Resource: https://clue.io/

Up-regulated or higher (65):
ACKR3, ADI1, AFF1, AMACR, AMIGO2, BBX, CCL20, CCNG1, CCNG2, CD46, COBL, COL1A1, COL1A2, CRYZ, CXCL8, DDIT4, DRC9, FMOD, FOLR1, FOXO4, FXR1, GABARAPL1, GOLPH3L, GPNMB, GSDME,
HLA-DQA1, HMGCR, HMGCS1, HSD17B11, HSPA1A, IDH1, IGFBP2, IGFBP3, KDM3A, KLHL24, LCN2, LIMCH1, MAFB, MLLT11, NPTX2, PDCD4, PDIA3, PEG10, PIK3R3, PIR, PNRC1, PRAME, PRUNE1, PTGS2, QPRT,
RARRES1, RFX5, RPL31, SAT1, SCPEP1, SFRP1, SLC11A2, SLPI, STK26, TXNIP, UCHL1, UCP2, VTCN1, WFDC2, YPEL5

Down-regulated or lower (52):
- IMPA2 (inositol monophosphatase 2)
- SFN (stratifin)
- MELK (maternal embryonic leucine zipper kinase)
- DLC1 (DLC1 Rho GTPase activating protein)
- SPP1 (secreted phosphoprotein 1)
- RRS1 (regulator of ribosome synthesis 1)
- ENO1 (enolase 1)
- MYBL1 (MYB proto-oncogene like 1)
- MTHFD1 (methylenetetrahydrofolate dehydrogenase, cyclohydrolase and formyltetrahydrofolate synthetase 1)
- KANK1 (KN motif and ankyrin repeat domains 1)
- CA2 (carbonic anhydrase 2)
- MGLL (monoglyceride lipase)
- KLF4 (KLF transcription factor 4)
- PYCR1 (pyrroline-5-carboxylate reductase 1)
- SRM (spermidine synthase)
- PAFAH1B3 (platelet activating factor acetylhydrolase 1b catalytic subunit 3)
- CCNE2 (cyclin E2)
- FKBP11 (FKBP prolyl isomerase 11)
- MCM3 (minichromosome maintenance complex component 3)
- TLR4 (toll like receptor 4)
- MCM6 (minichromosome maintenance complex component 6)
- MCM4 (minichromosome maintenance complex component 4)
- CD36 (CD36 molecule (CD36 blood group))
- FGFR3 (fibroblast growth factor receptor 3)
- GINS1 (GINS complex subunit 1)
- DESI1 (desumoylating isopeptidase 1)
- CDC6 (cell division cycle 6)
- MRPL15 (mitochondrial ribosomal protein L15)
- PDSS1 (decaprenyl diphosphate synthase subunit 1)
- CDC7 (cell division cycle 7)
- POLE2 (DNA polymerase epsilon 2, accessory subunit)
- JPT1 (Jupiter microtubule associated homolog 1)
- GINS2 (GINS complex subunit 2)
- DTL (denticleless E3 ubiquitin protein ligase adapter)
- CDC25A (cell division cycle 25A)
- TIAM1 (TIAM Rac1 associated GEF 1)
- RFTN1 (raftlin, lipid raft linker 1)
- TUBB2A (tubulin beta 2A class IIa)
- CENPU (centromere protein U)
- NOP56 (NOP56 ribonucleoprotein)
- MCM5 (minichromosome maintenance complex component 5)
- PDGFRA (platelet derived growth factor receptor alpha)
- DONSON (DNA replication fork stabilization factor DONSON)
- BRCA1 (BRCA1 DNA repair associated)
- CHST15 (carbohydrate sulfotransferase 15)
- ATAD2 (ATPase family AAA domain containing 2)
- MCM10 (minichromosome maintenance 10 replication initiation factor)
- TCFL5 (transcription factor like 5)
- RANBP1 (RAN binding protein 1)
- C1orf116 (chromosome 1 open reading frame 116)
- SNAI2 (snail family transcriptional repressor 2)
- NME1 (NME/NM23 nucleoside diphosphate kinase 1)

Gene set: LJP005 MCF7 24H-geldanamycin-0.37
